ketorolac-3110
Homo sapiens, Harmonizome dataset CMAP Signatures of Differentially Expressed Genes for Small Molecules

Set type: small molecule perturbation
Association: gene-small molecule associations by differential expression of gene following small molecule perturbation
Measurement: gene expression by microarray

Increased expression (96):
- PKD1L1-AS1 (PKD1L1 antisense RNA 1)
- BTN2A3P (butyrophilin subfamily 2 member A3, pseudogene)
- CRABP2 (cellular retinoic acid binding protein 2)
- ENG (endoglin)
- ESR2 (estrogen receptor 2)
- SLC3A1 (solute carrier family 3 member 1)
- MPDZ (multiple PDZ domain crumbs cell polarity complex component)
- ACSM1 (acyl-CoA synthetase medium chain family member 1)
- EEF2KMT (eukaryotic elongation factor 2 lysine methyltransferase)
- ALDH1B1 (aldehyde dehydrogenase 1 family member B1)
- ZIC3 (Zic family zinc finger 3)
- DSTYK (dual serine/threonine and tyrosine protein kinase)
- SERPINF1 (serpin family F member 1)
- TBXA2R (thromboxane A2 receptor)
- FAM76A (family with sequence similarity 76 member A)
- BLZF1 (basic leucine zipper nuclear factor 1)
- TNKS (tankyrase)
- CD47 (CD47 molecule)
- MPP2 (MAGUK p55 scaffold protein 2)
- GPRASP1 (G protein-coupled receptor associated sorting protein 1)
- NQO1 (NAD(P)H quinone dehydrogenase 1)
- PTGDS (prostaglandin D2 synthase)
- RYR1 (ryanodine receptor 1)
- LRRN3 (leucine rich repeat neuronal 3)
- ZFYVE9 (zinc finger FYVE-type containing 9)
- EML2 (EMAP like 2)
- CDON (cell adhesion associated, oncogene regulated)
- MYO15B (myosin XVB)
- NOX1 (NADPH oxidase 1)
- H4C1 (H4 clustered histone 1)
- PML (PML nuclear body scaffold)
- RGS14 (regulator of G protein signaling 14)
- PI4K2A (phosphatidylinositol 4-kinase type 2 alpha)
- NRCAM (neuronal cell adhesion molecule)
- GSPT1 (G1 to S phase transition 1)
- SLAMF1 (signaling lymphocytic activation molecule family member 1)
- KCNA6 (potassium voltage-gated channel subfamily A member 6)
- P2RY6 (pyrimidinergic receptor P2Y6)
- HLA-DPB1 (major histocompatibility complex, class II, DP beta 1)
- CDH10 (cadherin 10)
- SLC2A8 (solute carrier family 2 member 8)
- CCDC33 (coiled-coil domain containing 33)
- PSMB1 (proteasome 20S subunit beta 1)
- TAPT1 (transmembrane anterior posterior transformation 1)
- XCL1 (X-C motif chemokine ligand 1)
- MSR1 (macrophage scavenger receptor 1)
- COL4A3 (collagen type IV alpha 3 chain)
- PALLD (palladin, cytoskeletal associated protein)
- DMP1 (dentin matrix acidic phosphoprotein 1)
- ZNF639 (zinc finger protein 639)
- FBXW10B (F-box and WD repeat domain containing 10B)
- RIF1 (replication timing regulatory factor 1)
- IFNA16 (interferon alpha 16)
- PRR7 (proline rich 7, synaptic)
- CEACAM4 (CEA cell adhesion molecule 4)
- NTN3 (netrin 3)
- SERHL2 (serine hydrolase like 2)
- TBX5 (T-box transcription factor 5)
- COX6A2 (cytochrome c oxidase subunit 6A2)
- SPTB (spectrin beta, erythrocytic)
- SLCO2B1 (solute carrier organic anion transporter family member 2B1)
- AKAP8L (A-kinase anchoring protein 8 like)
- LILRB2 (leukocyte immunoglobulin like receptor B2)
- OPRPN (opiorphin prepropeptide)
- LSM4 (LSM4 homolog, U6 small nuclear RNA and mRNA degradation associated)
- GRIK5 (glutamate ionotropic receptor kainate type subunit 5)
- ARHGAP35 (Rho GTPase activating protein 35)
- PODXL2 (podocalyxin like 2)
- COPE (coat protein complex I subunit epsilon)
- PLEKHF1 (pleckstrin homology and FYVE domain containing 1)
- ZC3H7B (zinc finger CCCH-type containing 7B)
- FAM120C (family with sequence similarity 120 member C)
- NNAT (neuronatin)
- SMURF1 (SMAD specific E3 ubiquitin protein ligase 1)
- GAS6 (growth arrest specific 6)
- AJAP1 (adherens junctions associated protein 1)
- FZR1 (fizzy and cell division cycle 20 related 1)
- SRD5A2 (steroid 5 alpha-reductase 2)
- AFF4 (ALF transcription elongation factor 4)
- E2F5 (E2F transcription factor 5)
- SLC18A3 (solute carrier family 18 member A3)
- PIGZ (phosphatidylinositol glycan anchor biosynthesis class Z (Gwada blood group))
- GPC1 (glypican 1)
- HOXB6 (homeobox B6)
- URB1 (URB1 ribosome biogenesis factor)
- CD79A (CD79a molecule)
- TFAP2A (transcription factor AP-2 alpha)
- LPAL2 (lipoprotein(a) like 2 (pseudogene))
- DCAF15 (DDB1 and CUL4 associated factor 15)
- TPMT (thiopurine S-methyltransferase)
- ADCY6 (adenylate cyclase 6)
- TSSK2 (testis specific serine kinase 2)
- HBB (hemoglobin subunit beta)
- CYP3A5 (cytochrome P450 family 3 subfamily A member 5)
- BMP1 (bone morphogenetic protein 1)
- PRKCE (protein kinase C epsilon)

Decreased expression (99):
- SPRY1 (sprouty RTK signaling antagonist 1)
- B3GNT1
- ENAH (ENAH actin regulator)
- CA5BP1 (carbonic anhydrase 5B pseudogene 1)
- KIFC1 (kinesin family member C1)
- POM121L2 (POM121 transmembrane nucleoporin like 2)
- PDGFRL (platelet derived growth factor receptor like)
- GSDME (gasdermin E)
- UBQLN4 (ubiquilin 4)
- NOD1 (nucleotide binding oligomerization domain containing 1)
- PECR (peroxisomal trans-2-enoyl-CoA reductase)
- VSIG10 (V-set and immunoglobulin domain containing 10)
- MTNAP1 (mitochondrial nucleoid associated protein 1)
- CD180 (CD180 molecule)
- FGF22 (fibroblast growth factor 22)
- GMDS (GDP-mannose 4,6-dehydratase)
- CEBPE (CCAAT enhancer binding protein epsilon)
- RAB3D (RAB3D, member RAS oncogene family)
- NOD2 (nucleotide binding oligomerization domain containing 2)
- IGLV1-44 (immunoglobulin lambda variable 1-44)
- LIN37 (lin-37 DREAM MuvB core complex component)
- MX1 (MX dynamin like GTPase 1)
- ZNF250 (zinc finger protein 250)
- DGKE (diacylglycerol kinase epsilon)
- OPA3 (outer mitochondrial membrane lipid metabolism regulator OPA3)
- IDI2-AS1 (IDI2 antisense RNA 1)
- SLC68A1 (solute carrier family 68 member 1)
- ARHGAP11A (Rho GTPase activating protein 11A)
- DENND1A (DENN domain containing 1A)
- C11orf68 (chromosome 11 open reading frame 68)
- ZNF32 (zinc finger protein 32)
- CHMP7 (charged multivesicular body protein 7)
- GLRA1 (glycine receptor alpha 1)
- LDB1 (LIM domain binding 1)
- ADAMTS1 (ADAM metallopeptidase with thrombospondin type 1 motif 1)
- TRAPPC14 (trafficking protein particle complex subunit 14)
- TMBIM1 (transmembrane BAX inhibitor motif containing 1)
- NXPH4 (neurexophilin 4)
- ZNF787 (zinc finger protein 787)
- GNRH1 (gonadotropin releasing hormone 1)
- IGLL3P (immunoglobulin lambda like polypeptide 3, pseudogene)
- JUNB (JunB proto-oncogene, AP-1 transcription factor subunit)
- XPNPEP3 (X-prolyl aminopeptidase 3)
- PLA2G7 (phospholipase A2 group VII)
- STEAP3 (STEAP3 metalloreductase)
- DNAL4 (dynein axonemal light chain 4)
- KCNMB1 (potassium calcium-activated channel subfamily M regulatory beta subunit 1)
- ZNF528 (zinc finger protein 528)
- TTC23 (tetratricopeptide repeat domain 23)
- PIAS3 (protein inhibitor of activated STAT 3)
- LRP6 (LDL receptor related protein 6)
- RAB3IL1 (RAB3A interacting protein like 1)
- SLC25A23 (solute carrier family 25 member 23)
- ZNF747 (zinc finger protein 747)
- TRMT2A (tRNA methyltransferase 2A)
- PIR (pirin)
- ELP6 (elongator acetyltransferase complex subunit 6)
- PRDM1 (PR/SET domain 1)
- ATG9A (autophagy related 9A)
- FPGS (folylpolyglutamate synthase)
- TMEM115 (transmembrane protein 115)
- CISH (cytokine inducible SH2 containing protein)
- H2BC8 (H2B clustered histone 8)
- TIGD6 (tigger transposable element derived 6)
- CAPN15 (calpain 15)
- MAP4K2 (mitogen-activated protein kinase kinase kinase kinase 2)
- H3C8 (H3 clustered histone 8)
- CLEC2D (C-type lectin domain family 2 member D)
- SLC29A3 (solute carrier family 29 member 3)
- RFNG (RFNG O-fucosylpeptide 3-beta-N-acetylglucosaminyltransferase)
- FOXO4 (forkhead box O4)
- RAD54L2 (RAD54 like 2)
- NIPAL2 (NIPA like domain containing 2)
- UBE2D4 (ubiquitin conjugating enzyme E2 D4)
- DUSP8 (dual specificity phosphatase 8)
- ABCA7 (ATP binding cassette subfamily A member 7)
- PMFBP1 (polyamine modulated factor 1 binding protein 1)
- INF2 (inverted formin 2)
- PPM1H (protein phosphatase, Mg2+/Mn2+ dependent 1H)
- KLF13 (KLF transcription factor 13)
- KCNK5 (potassium two pore domain channel subfamily K member 5)
- GNG7 (G protein subunit gamma 7)
- DVL1 (dishevelled segment polarity protein 1)
- NOL10 (nucleolar protein 10)
- MCPH1 (microcephalin 1)
- LOC100286895 (cell division cycle 27 homolog pseudogene)
- MYBPH (myosin binding protein H)
- MOCS3 (molybdenum cofactor synthesis 3)
- MTCP1 (mature T cell proliferation 1)
- GTF2F2 (general transcription factor IIF subunit 2)
- FAM50B (family with sequence similarity 50 member B)
- IL4R (interleukin 4 receptor)
- FGF9 (fibroblast growth factor 9)
- ABCC2 (ATP binding cassette subfamily C member 2)
- KIAA0753 (KIAA0753)
- DNAJC1 (DnaJ heat shock protein family (Hsp40) member C1)
- CLDN7 (claudin 7)
- PLA2G12A (phospholipase A2 group XIIA)
- LMBR1L (limb development membrane protein 1 like)
